CRCGN008_HEPG2_24H:C19
Homo sapiens, Harmonizome dataset Carcinogenome Chemical Perturbation Carcinogenicity Signatures

mitoxantrone 20.0 um perturbation at 24 h in HEPG2 (Carcinogenome)

Set type: small molecule perturbation
Association: gene-small molecule perturbation associations by differential expression of gene following small molecule perturbation
Measurement: gene expression by L1000 assay

Increased expression (1000):
BPHL HEBP1 PPP1R13B RFNG SLC27A3 TESK1 UBE2L6 WDR7 NR1H2 CEBPD MSRA PLP2 TRAPPC6A TMEM109 FAIM GHR BAD ANO1 CAPN1 SRC IKBKE DNMT3A LPAR2 TIMP2 UBQLN2
IFNAR1 RTL8A NPDC1 EPN2 MCOLN1 TSEN2 CIAO3 IL1B SUPV3L1 ARL4C HTRA1 CHN1 ABHD4 NVL EDN1 PLA2G4A PIK3CA MYBL2 PGAP4 GPC1 CORO1A CTSD PSENEN LYN FUT1
APBB2 SMIM40 DRAP1 DPH2 PTK2 CBR3 NOTCH1 TERT PIGB SHB GABRA3 SLITRK2 TMEM160 RIPPLY2-CYB5R4 PPARG HSD17B10 PRKX NPHS1 GABRA4 HLA-DMA SH3BP5 CHST1 SLC35B1 NGRN GPR45
VAC14 ACO1 GRIK4 SH3D19 PPDPF CCDC85B PAFAH1B3 MSANTD3-TMEFF1 ZNF219 GDAP2 GAA SLC17A4 RSU1 AFAP1 TMEM212 GFOD1 FAM204A IFT54 FABP6 OTUD7B MAGI2 CPSF4 EML3 DECR1 PRR15L
ECH1 PLA2G2F NCS1 RAB21 ARMCX5-GPRASP2 ARL2 LSR SORCS3 CHRNB4 CNGA1 SIX3 PCLO CEP162 NOSIP TOMM40 NKAIN1 RPGRIP1L SMU1 ADGRG1 MAGIX SLC5A7 DNAJC28 CIAO2B MYLK RIDA
FLT4 CELSR1 ERI3 FGFR2 MMP2 IMPACT DLK2 KIAA0408 PAX2 SCRN3 YWHAZ ARL3 CHAC1 SLC26A4 PLCH2 SQOR NOL3 VPS28 SYN3 FGD1 CD40 RAI14 PLEKHG6 RAC2 IFT74
VAMP7 IGFBP3 ENTPD5 MMP15 PLAAT1 NHERF2 NMU PHKA1 PSME3IP1 ALDH3A2 PTGS2 MYCN EFR3B CIB2 PAX8 SULF1 GRHL2 FAM246A LUZP2 RIC3 HPSE THOC6 TSPAN12 MYH15 PAQR5
DNAH6 SGCA TNIP1 IQCK CHAD GUCA2B ADRA2C RNLS KIAA0930 CAPN5 ST8SIA3 DHX32 PLAAT2 FBXO7 STMN3 MTNR1A LRRC19 DAPL1 EFCAB6 COL4A3 RGCC METTL8 PCK1 ZNF804A ICAM5
GPR50 RIN1 GRM5 MTIF2 NR2F6 CNTNAP3B DGCR6L KCND2 KIAA1549L DNAI4 SYNPO NUCB1 DPYSL3 CCL2 ADTRP NQO2 ALG3 GAS6 RIMS1 ACKR2 TMEM158 RGL4 GRM7 TEX13A GNB2
PCOLCE2 DUSP11 KCNAB1 CYCS NPHP1 ANKS1B PTK2B DGAT1 FEZF2 ZIC4 TKTL1 COL7A1 MYCL CTNND1 SCN4A ATP11B SLC4A5 SPOCK3 TMEM156 NIPAL3 MEP1B EPHA3 KCNIP1 TSC22D3 POLR2E
MMRN2 PBOV1 RHBDL1 WASHC5 TRDMT1 BRINP1 DAPK2 TBX6 CWH43 MECR RND3 NSD1 ATOH1 FGF23 HSF1 TBC1D30 LPAR3 CAB39L TMEM40 ACVRL1 HTR2C ISYNA1 FABP2 ALDH7A1 CTSO
ZNF682 HOXC10 SHARPIN CLDN14 RAB43 PSG4 EXT1 POU6F1 WDTC1 TRADD RRAGA SLC34A1 YPEL5 TLR3 IFT22 OGDH GPR85 CUBN MTFR1 KCNG1 UGT1A8 KIF26B TAS2R4 MOCS1 CAV2
HSPB3 SDF4 STYK1 DNAJC17 DSCC1 CUEDC1 HSPB1 CTBP2 STX4 PTPRK CLPTM1 PEX7 CSPG4 CMC4 SLC25A1 LILRA4 SEMA6C ARL2BP OR1A1 KLF8 RNF44 GDAP1 TMLHE PRDM9 ZNF132
SLC52A1 SDC3 DUOX1 NCAN CA10 SNX7 ERCC5 GSTA1 GET1 CALB2 PRH1-TAS2R14 METTL2A CDKL1 CES2 ITM2C CA4 PDE5A SCN3B CENPI H2BC21 OR12D2 AGPAT2 BNC1 UST GNAT2
PSIP1 SOX2 SEPTIN5 MEGF6 FUT3 COXFA4L2 DOCK3 VIM MOSPD3 RPS6KA2 EXOSC5 VPS52 ISOC1 FOXH1 TFDP3 DLGAP4 FIG4 TRPV5 ANO2 INA KDM4D BRINP3 BEST2 ASAP2 B3GALT2
AP1G2 PRKN HTR1E KRTAP5-3 RAMP2 MAP6D1 OR7C2 ACTL6B TMEM14B SH2D3A KCNA4 CD44 IFNA6 SOX12 PSMD9 ASXL3 MYO1D DNAH7 HECTD3 PRKAG2 TMEM132A CYB5R3 DCUN1D4 CREG1 TRIM46
COX16 SEMA4A TOMM34 SAMD14 CCDC106 SIPA1L3 COTL1 LRRTM4 FLT1 RTN2 EN1 BAG1 RARG DDX25 NBEA CD200R1 GABRG3 NUCB2 GJA8 CACNA2D1 CPLANE1 RMC1 HOXA2 ZNF532 TLN2
SLC35F6 GRTP1 RFX3 RBKS PNPLA2 OXCT1 DHRS7B DPF1 BMP8B PLA2R1 GTF2A1 EPS8L1 MOB3B CCL7 ANGPTL2 SOX18 OLIG2 DHX35 CLEC4M SRD5A2 POLR2J3 IPO13 UNC13A FRRS1L DOCK5
KCNK10 CYP2A13 SCARF1 SLC2A4RG TBX1 CDH12 ST7L SCAP IMPG1 IFNA5 AP3B2 BABAM2 MARK4 ANGPTL3 TDRD3 ACOT13 ZNF234 PRKRA ACVR2A CCDC25 LRRK1 WNT7B LRRC8E SIRT5 LOXL1
SNAPC3 KATNB1 MLF2 CPLX2 LRAT GPM6A FSHR MFF EIF2AK1 SLC6A9 GALNS SLC6A3 OSBPL1A VASP IKZF4 GRM8 LOC128966622 WNT8B TP53AIP1 EPN3 PDE6B DGKI NNAT ABCG4 FMNL3
LTB HAO2 BZW2 PTMS CREB3L2 SYNC ACAD10 SLC18A1 ADI1 GJA4 H1-5 ITGAE RASL11B SLC2A11 RRAGB CDHR5 MAGEB3 CHST4 GDF7 LRCH1 SRI CLCA1 BSCL2 GSTZ1 ARAF
MARK1 GPC5 SEMA4F PLA2G7 TAS2R9 ITSN1 PLCE1 JCAD ANTKMT CNTN5 WDR25 GNAL MSMB IL3RA DACH1 NIPSNAP3B SIM1 FGFR4 GLP2R PRKG2 CD5L CAPN9 CDH10 MAMLD1 NPVF
AMDHD2 EML1 TPP2 PKIA ARMH3 MARCHF2 NSMAF DFFA HNF4G ZNF157 TAS2R7 MGAT4C CNGB3 UCP1 TNR TPMT SLC22A17 CYP39A1 ZNF395 RPA3 RTL8C LHCGR TENM3 ADCYAP1R1 TEDC2
HPCAL1 PBX1 GRIN2A PTPRS FANCG ARHGAP28 F8A2 SEMA3F SLC27A6 FAM153A SERPING1 DNM2 FOXD2 ZNF358 LYPLA1-TCEA1 GTF3A SMIM41 SLC6A8 TMEM35A PSG11 PSME2 SLC22A4 RBMS2 SHC3 ETHE1
GRB7 GPR137 EDN2 PSG2 COLEC10 DDX41 MAPK10 GABRR1 ADCYAP1 AQP7 AMELX MRAS GBX2 POU6F2 PRSS12 ZFR2 TMEM39B STON1 LGALS12 P3H2 RAD21L1 S1PR2 ITFG1 GTF2F2 HRAS
RPGR ASTN2 KRTAP9-9 PERP TCEA2 CGRRF1 ARHGEF16 FBXO40 GNAT3 RIMBP2 TJP3 UGT2A1 TES ZBTB7C PROCR TRAPPC9 TXNL4A NFKBIB PRKCI ARHGAP8 LINC02854 ECM2 OLFML1 DCX SHISAL1
PKMYT1 LRRC15 BTC ESRP2 ELAC1 BAMBI CDK4 TAS2R16 FGF5 KNL1 TPD52-MRPS28 NHLRC2 FGF12 MCM3 NELL1 LDOC1 MAOA NMBR STK10 KCNA10 CYP4F11 CYP2J2 LRPAP1 CCDC121 GJD2
YIPF4 RASAL2 SLC12A3 BICRA GPRASP1 NHLH2 ZNF260 PGAP6 PFN2 PHC1 ADAMTS20 SLC6A16 TCF7L1 TNNT3 PNOC EYA3 CEP72 GFUS PRDM14 SLC22A2 SPIDR KCND3 KRT3 AGK PILRA
REG1B OR2B2 SNX13 TRIM39-RPP21 CYSLTR1 HHLA2 GPR153 CLXN LRFN3 SYNJ2BP CYP4B1 KCNV1 ZNF362 LGMN HECW1 CAMKMT H1-10 CTIF IFT57 FAM13A EMD DUSP4 RAB11FIP2 PDE12 DNAJB5
BANF1 NOL10 CRIM1 BMP5 G6PC2 CNOT3 UPK2 RECQL4 KCNIP2 ADIPOQ HSFX2 TAS2R8 CDC37 CCNH IRF2BP1 IGSF6 ECHDC3 PCDHA2 GPRIN2 TOP6BL NPTX2 CFAP298 STRN4 GMIP ACOXL
MAP7 MTMR1 NOX3 COL8A2 SUSD4 GRIA1 EFNA5 SOCS2 RHOQ TEX12 EEF2KMT ZC3H3 PCBD1 SEMA3D MYF5 DIO2 PBLD CLIC5 H1-2 SLC5A4 ONECUT1 ITGA8 AXL PRSS16 TFAP2A
PLOD3 POLR2K CHD9NB CELSR2 ULBP1 PTH1R AP3S1 CLCN4 RAPGEFL1 NSDHL ULK2 INSRR NEUROG2 TTC21B TAF6L GSTA3 TSPO NLGN3 UBE2M ZNF749 ALOXE3 HRH4 SLC25A10 CFAP43 SLC7A10
GABRB3 ESR2 NPY2R OR5I1 CMKLR1 EPB41L1 GTF2F1 LAGE3 DENND1A LITAF CEP70 NAXD ATP1B4 MUC2 ATP13A1 HSD11B2 TRPC4 TAF1C WFDC1 DRC3 KCNB2 SACK1E CYP4A11 TRO FARP2
PDE10A GLT8D2 ARF3 CYB561 RITA1 KANSL1L LMAN1L IFNA8 PHF14 ALPL KDR ACKR5 PDAP1 PCDHA9 TLX1 TLX2 MID2 ZNF440 APOOL AP2S1 IFNA13 GBA3 HTR3B BTK CRMP1
WWC2 EMILIN1 EHHADH NDUFS8 NUAK2 HTATSF1 ASIC1 DAD1 CORT PCDHB6 RNF186 DGKB SUSD5 MED25 VGLL3 SLC29A2 IFNW1 COL4A6 HABP2 BCL11A RBM8A GDI1 EPS15L1 KALRN LOC107985101
ADAMTS8 TMEM120B MYO1B FKBP4 ARMCX4 AVPR2 CBLN1 CARS2 PARP8 RAB1B FAM90A1 RPS6KA6 MASP1 TBX10 KIFC3 PFKL PLEKHG5 SPINK4 PABPC4 TSPAN4 GADD45A H2AJ BOP1 LPA RDH8
MUC5B MYL9 GUF1 HUNK FFAR3 DLL3 GUCA1ANB-GUCA1A PCDHGA11 GUCY1A2 RALYL ZSCAN26 EHMT2 XRCC3 SLC5A12 RNF5 PDGFRA PHF24 ZDHHC13 PCDHA6 LRRC8B ALDOB DYRK3 EPB41L3 BTG3 HIF3A
RBPJL S100A5 ST3GAL5 ARHGAP33 RAB31 PLXNA2 ZNF248 FBXW10B PTPRU CYSLTR2 ROGDI SARM1 CEP41 ATP10B HOXD9 RUFY1 ZFP69B SLC30A3 CALCR CD320 PIGT BRS3 ARHGEF18 FCHO1 LRRN2
PRIM2 ACOT7 DUOX2 DHX57 BBS9 BICDL1 CXCR6 VSX1 SPTLC3 PPP5C BLNK LNX1 EVL MAPKAP1 APOBR E2F1 RTN4 PLEKHH3 CABP5 ATP6V0C PSG7 RUSC2 DGKA HTR6 TCEANC2
GNGT1 EML2 NDUFA6 PBX3 TPM2 SPRYD7 SHC1 TAF13 TUBGCP2 HIP1R PPP1R17 TMEM214 KLK13 KIAA0319 VEGFB PPP1R14B ZNF235 CFAP69 CNKSR1 ZNF81 KDM4C GJD3 ADAM18 ALDH1B1 KCTD5

Decreased expression (419):
NFKBIA IER3 TIMM9 HERPUD1 MYC SUV39H1 KHDC4 CDK7 CDKN1B DDIT4 ZW10 TRIB1 NCK1 PCNA TXLNA CCNB2 DUSP6 KEAP1 FASTKD5 MELK TWF2 RFC2 RPP38 CASP3 ABCF3
HEATR1 KLHL21 ID2 DNAJB1 PLEKHJ1 SPAG4 CCNB1 ZBTB35 AKAP8 TGFBR2 TXNRD1 TOP2A ZDHHC6 C5 SACM1L JMJD6 NUP85 RBM15B C2CD5 SLC7A5 EAPP IARS2 PUF60 TOMM70 ANKRD10
HSPA1A NUP62 DCK MAT2A TBPL1 TRIB3 NRIP1 ZMIZ1 CDC20 RNMT HOXA5 INPP1 CDK1 RGS2 GLOD4 ARID4B PPP1R8 ADO EGR1 VAT1 TATDN2 ATP1B1 SNUPN THAP11 FAT1
CCNA2 CEBPA DNAJA3 PIK3R4 BCL10 VGLL4 ATMIN SMG8 ZBTB11 ZCCHC8 KDM3A INTS3 SUZ12 SPPL2A HMGCS1 CYTH1 PIP4K2B HMGCR TUBB6 PELO NPTN SYNGAP1 RNASE7 GOLT1B TMEM186
LBR ZNF443 WDR82 TLE1 MRPL46 ABL1 ZNF263 MAP3K4 GGNBP2 B4GAT1 PPM1D NFE2L2 GOLPH3 WDR37 TCERG1 SLC35A1 ZZZ3 SETD5 COPB1 PRPF4 MUL1 BMP4 CEP76 NRBF2 CLPX
IST1 ZNF518A TENT5A UTP6 PRPF38B GOLPH3L YTHDF1 PSRC1 PPP2R3C GABPB1 RNF111 TASOR2 GNL3 MFAP1 LTF LRP10 CASC3 FZD7 FBXO34 FOSL1 ARGLU1 OTUD3 CD58 AARS1 CCT3
SCAF8 ZC3H11B RBM7 DENND4B SLC25A44 CHSY1 SIRAL2 CREB1 HMGXB4 CSTF3 TEFM SMNDC1 TIPARP CRK GPC3 CRBN KMT5B CLTC BFAR SUCO HOMER1 RPL36AL MACF1 PUM2 NEK7
TM9SF3 EMC8 THUMPD1 KAT6A MAK16 PSMB8 CTSH FNBP4 SIAH2 PUM1 TTC4 RBM6 PEX12 NOL11 SEC24B SPOP DKK1 LASP1 SLC19A2 TNFRSF10B SRSF2 IER2 HSD17B11 ZNF267 CDKN2A
LIF RBM15 KIF14 LARP4 AK6 NMI DNM1L TMEM97 AHSG SDF2 IER5 PMPCA SLC38A2 CTR9 RESF1 ERO1A DHX15 IL4R NCOA3 SACS BAG3 RLF DCPH1 UTP3 RBMX2
QTRT2 AFG3L2 TCTN1 WDR43 RPS6KB1 ASPM MRM3 DYNC1LI1 MSH6 FBXO5 RPL29 DLGAP5 CEMIP2 IQGAP2 LCMT2 UCK2 PPP2R2A PPID SASH3 IGHMBP2 PRRC1 MGA YY1AP1 RSRP1 ASCC3
SPINK2 BATF3 ABCE1 NENF MIS12 FEM1B TARBP1 TTI2 NR3C1 SERPINC1 PLK2 DUSP13A EIF2AK3 ADAM10 BTBD3 TBC1D3G CHTOP APOA1 SETD1B RNF113A APOA2 TRAPPC4 VAPA RBM14-RBM4 NPY
REEP5 CMTM6 POLR1D RSBN1 LAMTOR3 TXNDC9 OXSM MGST2 RHOF MMP7 TMEM115 CEP192 GALK1 CHKA BCOR ZDHHC7 GOLGA3 CNIH1 CDKN2AIP MANF BAZ1A ZNF146 PPCDC MARCHF7 DNTTIP2
SKIC2 TIPIN S100PBP UNC50 URB2 PNN QPRT UAP1 LIPT1 ZBTB38 DPY19L1 ST6GALNAC2 ST8SIA4 RIOK2 MRPL17 DYNLL1 SRP54 PAQR6 RPP25 SSUH2 AAR2 G3BP1 CX3CR1 URGCP BTN2A1
XPO1 YRDC RBM5 MBIP MLEC SPDL1 CCT5 MSX1 EXOSC10 AGO2 AHSA1 THAP12 E2F6 TMEM39A GMFB YTHDF2 TBC1D4 MAD2L1BP SEC24A FAM216A SS18L1 KBTBD2 DHRS2 UGCG BANP
HDAC4 MRFAP1L1 NPY5R TNFSF4 BCL11B HELZ NISCH UBE3C VCPKMT PLA2G15 ZNF217 RAB22A HSPA8 NOP16 SEC16A SLC6A14 CDC123 DDX19A GTF2H2C SPTSSA DCP2 CDC25B UTP11 FOS ARID5B
ADNP ANKRD17 GTF2E1 HHEX VTA1 COLGALT2 TBCC PCF11 CDKN3 MED17 MNT SYNGR3 LMO2 TMEM185B ZNF281 RELB GRWD1 CNPY3 TMEM267 ABCB1 ATG101 MPHOSPH10 PRPF3 SREK1 REXO2
ALG6 TFPI ZNF318 MAVS ARPC5 ANKRA2 TMPRSS11E CTDSP1 CCNE1 LYL1 SLC1A4 DDX3Y ZNF106 PPY APPBP2 CSTF1 HTD2 DCLRE1B FGL1
